Organism: Homo sapiens
Source: Enrichr library LINCS L1000 Chem Pert
Set type: genes differentially expressed after treatment with a drug or compound
Resource: https://clue.io/

Up-regulated or higher (80):
MTSS1, REEP5, SELENOP, SORD, H2BC12, PLVAP, SLC5A6, ENPEP, SH3YL1, ANXA1, MXI1, NTS, AP2M1, BACE2, GOLIM4, C1R, GPX3, CTSD, CHI3L1, ATP2B1, IGKC, IFI30, DRC9, DICER1, METRN,
EIF4G3, COL14A1, MAN2A1, PRKAR2B, STC1, CKB, THBD, TSPAN6, PRKCI, CSTA, ALDH5A1, CTSO, TUSC3, PDIA5, H4C8, ADD3, BEX3, ZNF331, TXNIP, CPA3, ADIPOQ, KRT19, UBXN7, IFITM1, CD320,
PLS3, IL13RA2, TPD52, APLP2, CFD, ENO2, CRIP2, FCER1G, GPM6B, TXNL4B, SYNE2, HSP90B1, S100A10, WASF3, CDH1, ZBTB35, IL6R, TCTN1, TYROBP, MAOA, H1-2, FAM3C, ACKR1, NR1H2, CD4,
ADA2, CCNA1, RHOV, SCPEP1, TTC3

Down-regulated or lower (107):
ANXA3, AOPEP, BBOX1, BCL2A1, BEX1, BLVRA, BNIP3, CCNA2, CCNB2, CCT5, CD164, CD24, CDC20, CDC42EP3, CDK1, CEACAM1, CEACAM5, CHGB, CLTA, COL5A1, COPS3, DCK, DDX3Y, DNAJA1, DNAJB1,
DNAJB6, EIF2S2, EIF3F, EIF3H, EMX2, FHL2, FKBP1A, FZD10, G3BP1, GATA3, GINS1, GLS, H2AZ1, HEATR1, HOPX, HOXA10, HPGD, HSPA6, HSPA8, IDH3B, IDI1, IGF1R, IVNS1ABP, JMJD6, LTF,
MAFF, MARCKS, MBNL1, MELK, MGP, MKI67, MTHFD2, MTUS1, NOP56, NUP62, OXA1L, PBK, PCLAF, PCNA, PCP4, PFKFB3, PFKP, PPP3CA, PROM1, PRSS2, PSMG1, PSMG2, RAB4A, RAE1, RAN,
RBPJ, RET, RNPS1, RTCB, SLC1A1, SMAD7, SMS, SNRPB, SNRPB2, SPINK1, SPOCK1, TCN1, TFF1, TGFB1I1, TIMM9, TIMP3, TLE4, TMEM97, TNFAIP8, TPM1, TRAPPC3, TSPYL5, TUBA4A, TUBB6, TXLNA,
TXNRD1, TYMS, UBE2C, USP22, WASHC4, YTHDF1, YWHAE

Gene list: LJP009 HA1E 24H-saracatinib-10
